Organism: Homo sapiens
Source: Harmonizome dataset LINCS L1000 CMAP CRISPR Knockout Consensus Signatures
Set type: gene perturbation
Association: gene-gene associations by differential expression of gene A following perturbation of gene B
Measurement: gene expression by L1000 assay

Increased expression (248):
MAP7, WDR7, CHAC1, EMX2, SCGB2A1, SIK1, TPSAB1, PERP, BASP1, FTH1, GADD45A, SNAI2, RND3, RGCC, SGK1, SLC38A1, GREM1, MVP, CXCL11, RTN2, ADAMTS1, KRT14, SH3BP4, PPP1R15A, CXCL10,
CXCL9, AKR1C3, OSBPL10, NARS1, NUPR1, EHF, CD55, MFAP5, TGFBI, SERPINI1, IDO1, HDAC9, H2BC5, PDE2A, JUNB, GJA1, SOD2, H2BC12, KLF5, CA2, TNIP1, PHACTR2, NXN, PLA2G2A, GAS6,
ADAMDEC1, FOSB, ODC1, YPEL5, HMOX1, MIR22HG, LUM, GOT1, GNAS, ADM, IPO13, CADM1, NNMT, PRAME, SERPINB5, ASS1, VEGFA, H1-2, NEU1, PIK3CA, PRSS8, ST18, SLC38A2, ARHGEF3, SCGB1D2,
DHX32, HBD, PCK1, HTRA1, BIK, ATP6V1D, CDH13, AKR1C1, KIAA0930, AKR1C2, EPHA2, SLC20A1, EFNA1, PPL, CEBPG, KLK11, MICAL2, ASNS, RAP1GAP2, LXN, MEIS1, TRIM29, TIMM22, REXO2, PTK2B,
TES, NDFIP1, GPNMB, CA12, AGAP1, WFDC1, SST, CLGN, TUFT1, TNNT1, DAB2, DACH1, SLC16A6, MTX2, HSPA1A, CEACAM1, CLCA4, KLK10, ST6GALNAC5, CHGA, MINPP1, OAZ3, KLF4, ATG101, ANTXR1,
ZBED2, NT5E, CRYM, S100A14, ESR1, CYB5R1, SHB, KRAS, MYC, FRMD4B, ZNF395, H2AC6, SLC14A1, LIMK2, PTGS2, KRT6A, CDKN1A, AMDHD2, FOSL2, C21orf91, CFB, MOSPD1, AK1, TMPRSS2, GALNT1,
CLEC3B, TXNL1, TAX1BP3, MECOM, DEPTOR, STAT1, NUAK1, MBL2, OSBPL1A, JUP, NRCAM, SMPDL3A, NCDN, CTSD, TSC22D1, SLC4A2, EPYC, KIF5B, DIPK1A, GRN, HOXB13, PRTN3, RPS4Y1, RABEP2, MYOF,
B4GALT3, LCN2, ZC3H12A, PRG2, RGS16, AP5M1, SERPINB2, PLPPR4, MMP10, NR4A2, TMEM158, NKX3-1, RRAGC, TPD52L1, TIPARP, FCER1A, BCL11A, ACO2, AQP3, TBC1D8, PTP4A1, CD2AP, CEBPB, ACP3, DCN,
MLLT3, ARF3, KRT7, LARP6, AKAP8, VPS4B, SELE, FSTL3, SLC6A15, KRT5, MAST4, ROCK2, SHC1, PRSS23, MEST, PPP3CA, MYO1D, ESRP1, FOLR1, LGALS2, PRSS21, TWF1, PAEP, FHL2, PKM,
FASTKD1, RALB, SOX17, HLA-DQA1, SMAD7, ARHGEF2, AKR1B1, MSLN, H2BC21, CAMTA2, MAFF, ETHE1, AKAP8L, MYB, EMC7, CNN1, SLCO4A1, PLPP2, NAPA, NIT1, ASRGL1, PLD3, ECM1

Decreased expression (250):
CDCA4, MGP, SSBP2, SORL1, SFRP1, DKK1, GATM, XIC, NFATC3, SERPINB9, NTS, KCNJ16, ADGRG2, BEX1, C7, TFPI, COL1A2, SRC, SERPINA1, PHLDA1, ALDH1A2, PNMA2, CD99, ARHGDIB, SPARC,
CDC20, ID4, AK4, IKBKE, DMD, GLDC, BMP4, MYO5C, DHRS2, TMT1A, SIRT3, LGALS13, TMX4, F2R, STAT3, PTCH1, MYBPC1, LY6D, NLGN4X, CFI, GPC3, PTPRZ1, ZBTB20, MMP7, RNF128,
TMEM255A, MYBL1, EFEMP1, HOPX, CHRDL1, NUCKS1, HELLS, NLRP2, ARID4A, BRCA1, GPM6B, FABP7, NFIB, POSTN, S100B, NTRK2, MS4A1, MT2A, DIRAS3, GINS2, ITM2A, SYBU, EMP2, SPAG16, COL14A1,
ORM1, HS3ST1, LRP4, FGFR1, PRKCA, DHFR, PRKDC, COLEC12, PTPRN2, SOBP, ANXA6, ERAP2, FBP1, TCTA, CPVL, PDIA3, S100A7, HERC5, IL17RB, BST2, IL2RG, KIF18B, SYNM, TRMT5, GAS2,
NAP1L1, ALDH1A3, DPYD, MT1H, AQP9, EDNRB, CD53, BGN, DNTT, SAP30, NAP1L3, WASHC4, SMC1A, ALB, RUFY2, RBMS1, C5AR1, TMEM100, KIF20A, RUFY3, BARD1, SPINK1, PGC, ASF1B, MATN2,
SELL, SHCBP1, B3GNT1, G0S2, HOXC6, LCP1, CTSW, JPT1, NR2F2, VEGFD, HMGB2, LMNB1, SALL2, AKR1B10, LTA4H, DAPK1, CYP1B1, CLEC11A, OPHN1, SRSF1, NELL2, HNRNPH1, TRAPPC2, FANCL, ZFP36L1,
ELOVL2, SORD, LYZ, FERMT1, MDFIC, RDX, SASH3, TESC, ECHDC2, OLFML3, APOA2, RFWD3, RRAGA, LAPTM5, CALCA, PXDN, ST3GAL5, MT1HL1, NANOG, PSIP1, RCBTB2, RFC5, AGR2, HMGB1, NEIL3,
TRA2A, CADPS2, CHI3L2, OLFM1, RAB20, F3, NPM3, MTR, LHFPL6, NCAPD3, AFP, CDC14B, DLK1, AKAP12, OCRL, LAMA4, ENO1, FUBP1, NCKAP1L, MSN, NES, PRKCB, PXMP2, ASAP1, TREM1,
PAH, MAGEA12, CD300A, EPAS1, CES1, IQGAP2, FUS, MAGED1, AGA, GLS, MAGT1, ATAD2, INSIG1, PLP1, NUTF2, GRAMD1C, CSGALNACT1, LRRFIP1, ATP1A2, GNAQ, PLEK, ADAT1, COL6A1, HCLS1, KANK2,
WWOX, CNN3, LTBP1, FMO2, POLE2, THBS4, PILRA, F13A1, KLHL23, HAL, NUSAP1, IPO5, CCL4, MAFB, VCAN, TUBB2B, DBF4, CYP27A1, FAM111A, LPIN2, HNRNPA2B1, FADS1, RNASET2, IGF2BP3, PEX12

Set: NLRC5
NLR family, CARD domain containing 5. This gene encodes a member of the caspase recruitment domain-containing NLR family. This gene plays a role in cytokine response and antiviral immunity through its inhibition of NF-kappa-B activation and negative regulation of type I interferon signaling pathways. [provided by RefSeq, Oct 2011] (NCBI Entrez Gene Database, 84166)
Link: https://ncbi.nlm.nih.gov/gene/84166
